Mianserin-116 mg/kg in Corn Oil-Rat-Heart-5d
Rattus norvegicus, Enrichr library DrugMatrix

Set type: genes differentially expressed in rat or human cells and tissues after a compound
Resource: https://ntp.niehs.nih.gov/drugmatrix/

Up-regulated or higher (296):
Hipk2, Git1, Csrp3, Tpt1, Tmem252, Zfp638, Sgcb, Spag9, Cfl1, Lamp1, Wbp1l, Atf3, Psmd11, Uqcrh, Cisd1, Cox7b, Clk4, Cidea, Adprhl1, Sirt5, Tle5, Rb1, Nploc4, Qki, Arrdc2,
Adamts9, Rps15, Plat, Ctsl, Tsc22d1, Stk10, Apoo, Dot1l, Trim35, Cd63, Ldb3, Papola, Cebpd, Plcg1, Flna, Timm8a1, Maf1, Ddx6, Ptp4a3, Txnip, Lyz2, Ppp1r18, Slc25a4, Cs, Fh,
Zswim8, Tgm2, Myh9, Col6a3, Rack1, Tob2, Kmt2b, Trim63, Mag, Grk2, Morc3, Lamb2, Spsb1, Dhrs7c, Tnfrsf12a, Penk, Smc1a, Psmd2, Slc38a2, Pnpla2, Sln, Cavin1, Tcp11l2, Stat3, Med1,
Cstb, Eif4a1, Fabp4, Tpm1, Samm50, Tsc22d3, Hspb7, Asb8, Arid2, Klf9, Xirp1, Slc12a7, Retsat, Pecr, Poglut3, Cpt2, Tbc1d9b, Hmox1, Tcp1, Rnaset2, Crat, Psme4, Ehd4, Enc1, Cd48,
Itm2c, Bri3, Cox6a2, Fth1, Shank3, Pdlim3, Hadhb, Plec, Ppif, Ehd2, Anxa1, Retreg1, Laptm4b, Ifngr1, Abra, Cope, Echs1, Pdk2, Glod5, Phospho1, Dcn, P2rx7, Slpi, Eif3h, Etfb,
Nomo1, Pgm2, Pecam1, Ppm1a, Ca3, Igfbp3, Trak2, Ramp2, Lrg1, Emc3, Cops4, Eif5, Lars1, Eif2s3, Fbh1, Baiap2, Gatad2b, Atp5mf, Grpel1, Cd36, Herpud1, Sorbs1, Kti12, Ndufb10, Sptbn1,
Gpx3, Scn1b, Pdk4, Dsp, Gpihbp1, Lum, Asic3, Mypn, Map2k5, Luc7l2, Ubr5, Btg2, Son, Lyve1, Atp5f1c, Hacd2, Rgs5, Ewsr1, Psmc2, P2rx5, Tpsb2, Fmc1, Sult1a1, Smpd1, Alas1,
Cox5a, Col5a1, Ndufs2, Trnt1, Jade1, Trim28, Zfx, Rpl29, Mgp, Jam2, Srsf5, Sparcl1, Esam, Rpl10, Dab2ip, Ucp2, Glul, Usp2, Kars1, Lmcd1, Gda, Phlda1, Uqcrc2, Ybx1, Macrod1,
Wdr13, Mylk3, Nek7, Snx3, Nit2, Rps20, Sesn1, Septin2, Tln1, Lamtor2, C1qa, Ldhb, Slc4a1ap, Fhl1, Acox1, Nf1, Actn2, Txlnb, Tmem82, Atp5mc2, Dgat2, Rpl6, Cnppd1, Cryab, Lgals3,
Gadd45a, Prdx2, Slc6a8, Rcan2, Rapgef5, Cpt1b, Atp6v1f, Per1, Eif5b-ps1, Pck1, Plpp3, Bag3, Nlgn2, S100a9, Clic2, Tnfsf12, Tns1, Selenbp1, Pde4dip, Rab11fip5, Resf1, Obscn, Depp1, Ckm, Popdc2,
Arhgap21, Vim, Chkb, Sumo3, Chchd3, Ucp1, Fkbp5, Col6a1, Ppfibp1, Swi5, Ap2m1, Ube2g2, Nnt, Anxa5, Nptxr, Col4a1, Fam107a, Ivns1abp, Nfe2l1, Gfpt2, Clu, Zfp36, Casq2, Tmod1, Npm1,
Sod1, Acads, Vezf1, Spcs3, Sertad1, Serping1, Eif4g2, Pts, Itgb1, Zfp36l2, Akr1a1, Nedd4, Cdh13, Optn, Ctsd, Nr1h2, Spry1, Fgl2, Hspb8, Hspa8, Col5a3

Down-regulated or lower (304):
Cox7a2l, Cdc50a, Ltbp4, Hprt1, Snrnp27, Bckdhb, Cav1, Sh3bgr, Zeb1, Pacc1, Rpsa, Mrps31, Mrpl27, Nek9, Hikeshi, Ywhah, Osbpl9, Hacd1, Cops9, Mtch2, Txn1, Nfib, Mrpl15, Banf1, Rps8,
Nap1l1, Pde4b, Ndufaf3, Mrps25, Tmem126a, Wdr83os, Hypk, Ephx2, Plk2, Sar1b, Rnf7, Zfand6, Lmod2, Inpp5a, Lage3, Mrps23, Bola3, Ube2j2, Cd74, Apln, Rrad, Esd, Mpc1, Mrpl45, Irf9,
Rere, Tsc22d4, Pgap6, Spink8, Cpd, Pdlim1, Thap3, Amhr2, Babam2, Ndufa5, Tfrc, Tpm2, Nrep, Pfdn1, Fhl2, Psma2, Canx, Cavin3, Irx4, Immt, Dram2, LOC690109, Tspan3, Micos10, Atp5f1a,
Tmpo, Pmvk, Dusp7, Pcolce, Igfbp5, Hnrnpk, Ttc9, Psma1, Cycs, Dusp3, Nap1l4, Selenow, Cfap20, Cavin2, Habp4, Wls, Rhoc, Ybx3, Timm23, Mrpl17, Acadl, Stmn1, LOC685548, Rps19, Emc6,
Fads3, Cdc42, Mrpl41, St3gal6, Atp5mc1, Decr1, Tmem38a, Tardbp, Chordc1, Mrps30, Acta1, Psma5, Arl2bp, Churc1, Tprg1l, Ube2b, Selenop, Uqcc2, Gpc1, Dynll1, HIST1H4B, Fam111a, S100a16, Pklr, Psmb7,
Alas2, Klc1, Cxxc5, Ttc1, Jtb, Tmem256, Tigar, Tubb4b, Mrps33, Timm10, Pfdn5, Slc25a3, Sparc, Tmem147, Psme2, Mrps9, Hspa5, Fez2, Mrpl32, Tbca, Cox8b, LOC100910973, Ilk, Hsbp1, Shb,
Hmgn1, Rps11, Rpp14, Mrpl16, Mrfap1, Akr1b1, Ca14, Aifm1, Mrps35, Egln3, Nae1, Nexn, Psme1, Hspb3, RT1-Da, Adora3, Agl, G0s2, Nfe2l2, Pxmp2, Smad5, Prph, Wdr1, Rps10, Sox18,
Pcbp1, Eif2s1, Tmcc2, Afg3l2, Hspe1, Ndufb5, Mrps7, Ppa1, Zfp36l1, Acot13, Dnajc15, Gja1, Ndufs7, Cdk19, Htra3, Rbpms2, Sc5d, Mtx2, Smim7, Id3, Hhatl, Dcph1, Psma4, Phyhip, C1qbp,
Gask1b, Rab5a, Fos, Hcfc1r1, Suclg1, Dnaaf9, Sorbs2, Tpm4, Scp2, Ankrd10, Shmt2, Dnajc9, C13h1orf115, Vdac2, Bud31, Tagln, Gbe1, Slc16a1, Myadm, Capg, Pkdcc, Ndufb8, Ndufa3, Rtl8a, Cnot10,
Kank1, Timm21, Miga2, Eef1b2, Bmal1, Itga7, Sert1, Hmga2, Itgb1bp2, Snrpel1, Mlip, Trap1, Mfn2, Chmp5, Tagln2, Mrps12, C18h18orf32, Tmem14c, Cd1d1, Ccng1, Psma6, Plpp7, Perp, Ciao2b, Sod2,
Ccdc59, Psmc5, Slc35f5, Sh2b1, Timm17a, Kgd4, Tpd52l1, Tmem11, Nme2, Guk1, Gnpat, Ldhal1, Hk1, Psmd6, Pole4, Cdkn2c, Sdcbp, Mrps16, Dlc1, Rab5if, Pacsin2, Sf3b2, Atp5f1d, Rpl32, Mrpl21,
Sypl1, Hopx, Dnaja2, Rpl12, Pgam1, Sec11a, Rpl23, Sub1, Pdp1, Calm3, Mrpl53, Selenof, Fblim1, Mrpl28, Mcee, Acadvl, Dnpep, Tppp3, Mrps24, Rraga, Ibsp, Rps3a, Tspan12, Stau1, Ldha,
Fam162a, Cox14, Hibadh, Adamts1
